# LJP005 SKBR3 24H-WH-4-025-10

Organism: Homo sapiens
Source: Enrichr library LINCS L1000 Chem Pert
Set type: genes differentially expressed after treatment with a drug or compound
Resource: https://clue.io/

Up-regulated or higher (85):
GPX2, PSMB8, GNAI1, SIK1, RPL31, NAV2, SNHG32, DCTD, LDLR, SFRP1, TNS3, CTSL, LGR4, EIF4B, C1S, EGF, ROBO1, SLC3A2, ICAM1, NFKBIA, SQSTM1, ANXA6, MUC5B, IRS2, STAR,
E2F2, SLC19A2, HLA-C, RND3, NUPR1, HGSNAT, CCND1, RCN1, IFITM1, CST1, TRIM16, TNFAIP3, CPD, ATF4, TMPRSS3, PHGDH, LGALS3BP, RAP1GAP, LTA4H, FADS1, GSAP, NR3C1, VEGFA, ECPAS, CRTAP,
DRAM1, CA12, EIF2AK3, PYGL, BACE2, CALD1, PKP2, TNFAIP2, MED13L, DDX21, AMPD3, SOD2, CYLD, SFRP4, CXCL9, NEDD4L, IL32, RELB, PSAT1, FNBP4, MBNL2, ASCL1, TF, TARBP1, CANX,
N4BP2L2, TAOK3, STK26, FADS2, ABHD4, RABGGTB, FERMT1, HLA-E, LPIN1, ALDOC

Down-regulated or lower (87):
- NFIB (nuclear factor I B)
- EFEMP1 (EGF-like fibulin extracellular matrix protein 1)
- EMP1 (epithelial membrane protein 1)
- PLA2G2A (phospholipase A2 group IIA)
- MEF2C (myocyte enhancer factor 2C)
- POSTN (periostin)
- HBB (hemoglobin subunit beta)
- SMAGP (small cell adhesion glycoprotein)
- GNAS (GNAS complex locus)
- FABP4 (fatty acid binding protein 4)
- LYZ (lysozyme)
- EMP2 (epithelial membrane protein 2)
- LMO3 (LIM domain only 3)
- UCP2 (uncoupling protein 2)
- ELN (elastin)
- DHRS2 (dehydrogenase/reductase 2)
- GATA2 (GATA binding protein 2)
- PTTG1 (PTTG1 regulator of sister chromatid separation, securin)
- ALOX5 (arachidonate 5-lipoxygenase)
- TMSB15A (thymosin beta 15A)
- ORMDL2 (ORMDL sphingolipid biosynthesis regulator 2)
- ARPC1B (actin related protein 2/3 complex subunit 1B)
- EPHA4 (EPH receptor A4)
- PPIC (peptidylprolyl isomerase C)
- POLR2I (RNA polymerase II subunit I)
- HIGD1A (HIG1 hypoxia inducible domain family member 1A)
- S100A7 (S100 calcium binding protein A7)
- TNFRSF21 (TNF receptor superfamily member 21)
- S100A9 (S100 calcium binding protein A9)
- COL5A2 (collagen type V alpha 2 chain)
- TPSAB1 (tryptase alpha/beta 1)
- TUBB4B (tubulin beta 4B class IVb)
- PRKCD (protein kinase C delta)
- MAL (mal, T cell differentiation protein (MAL blood group))
- NMU (neuromedin U)
- ADH1B (alcohol dehydrogenase 1B (class I), beta polypeptide)
- GRIA2 (glutamate ionotropic receptor AMPA type subunit 2)
- ARPC1A (actin related protein 2/3 complex subunit 1A)
- ASRGL1 (asparaginase and isoaspartyl peptidase 1)
- MYCBP (MYC binding protein)
- FUCA1 (alpha-L-fucosidase 1)
- RPA3 (replication protein A3)
- TPSB2 (tryptase beta 2)
- SH3BGRL3 (SH3 domain binding glutamate rich protein like 3)
- SPP1 (secreted phosphoprotein 1)
- DNAJC9 (DnaJ heat shock protein family (Hsp40) member C9)
- S100A2 (S100 calcium binding protein A2)
- ARPC4 (actin related protein 2/3 complex subunit 4)
- SLPI (secretory leukocyte peptidase inhibitor)
- UQCR10 (ubiquinol-cytochrome c reductase, complex III subunit X)
- CXADR (CXADR cell adhesion molecule)
- NDUFC1 (NADH:ubiquinone oxidoreductase subunit C1)
- SERPINE1 (serpin family E member 1)
- PKIA (cAMP-dependent protein kinase inhibitor alpha)
- RNASE1 (ribonuclease A family member 1, pancreatic)
- LSM3 (LSM3 homolog, U6 small nuclear RNA and mRNA degradation associated)
- IFRD2 (interferon related developmental regulator 2)
- ZWINT (ZW10 interacting kinetochore protein)
- CAVIN2 (caveolae associated protein 2)
- H1-2 (H1.2 linker histone, cluster member)
- CDC42 (cell division cycle 42)
- MYL12B (myosin light chain 12B)
- CD36 (CD36 molecule (CD36 blood group))
- H4C3 (H4 clustered histone 3)
- H2AX (H2A.X variant histone)
- MYBL2 (MYB proto-oncogene like 2)
- ADI1 (acireductone dioxygenase 1)
- CDKN2C (cyclin dependent kinase inhibitor 2C)
- HSPB1 (heat shock protein family B (small) member 1)
- TFPI (tissue factor pathway inhibitor)
- FOXG1 (forkhead box G1)
- TIMM8B (translocase of inner mitochondrial membrane 8 homolog B)
- TCF4 (transcription factor 4)
- DCK (deoxycytidine kinase)
- NRP1 (neuropilin 1)
- CRIP2 (cysteine rich protein 2)
- REG1A (regenerating family member 1 alpha)
- CYP4B1 (cytochrome P450 family 4 subfamily B member 1)
- TCL1A (TCL1 family AKT coactivator A)
- JPT1 (Jupiter microtubule associated homolog 1)
- CDC25A (cell division cycle 25A)
- SRSF6 (serine and arginine rich splicing factor 6)
- VWF (von Willebrand factor)
- EZH2 (enhancer of zeste 2 polycomb repressive complex 2 subunit)
- RRM2 (ribonucleotide reductase regulatory subunit M2)
- PSENEN (presenilin enhancer, gamma-secretase subunit)
- AQP1 (aquaporin 1 (Colton blood group))
